Gene set: AE-61-UO01_0.1uM
Species: Homo sapiens
Database: Harmonizome dataset NIBR DRUG-seq U2OS MoA Box Gene Expression Profiles
Description: Dose=0.1uM, BOC-piperidinyl glycine derivative, 9, MMP-13 (Collagenase 3) Inhibitors targeting MMP13 (Novartis, 44143582)
Link: https://pubchem.ncbi.nlm.nih.gov/compound/44143582
Set type: drug perturbation
Association: gene-drug perturbation associations by differential expression of gene following drug perturbation
Measurement: gene expression by RNA-seq

Increased expression (75):
- GAPDH (glyceraldehyde-3-phosphate dehydrogenase)
- PPDPF (pancreatic progenitor cell differentiation and proliferation factor)
- RHOG (ras homolog family member G)
- SNRPB (small nuclear ribonucleoprotein polypeptides B and B1)
- HSPB1 (heat shock protein family B (small) member 1)
- SLC3A2 (solute carrier family 3 member 2)
- CST3 (cystatin C)
- SMPD3 (sphingomyelin phosphodiesterase 3)
- COX8A (cytochrome c oxidase subunit 8A)
- KRT81 (keratin 81)
- PHPT1 (phosphohistidine phosphatase 1)
- HSD17B10 (hydroxysteroid 17-beta dehydrogenase 10)
- PSMD12 (proteasome 26S subunit, non-ATPase 12)
- EIF5AL1 (eukaryotic translation initiation factor 5A like 1)
- TMEM258 (transmembrane protein 258)
- CDC20 (cell division cycle 20)
- APRT (adenine phosphoribosyltransferase)
- RPL18A (ribosomal protein L18a)
- PRDX5 (peroxiredoxin 5)
- KRT17 (keratin 17)
- AP2S1 (adaptor related protein complex 2 subunit sigma 1)
- PTOV1 (PTOV1 extended AT-hook containing adaptor protein)
- M6PR (mannose-6-phosphate receptor, cation dependent)
- FAM50A (family with sequence similarity 50 member A)
- LGALS1 (galectin 1)
- CALR (calreticulin)
- RPS5 (ribosomal protein S5)
- SEC61A1 (SEC61 translocon subunit alpha 1)
- PPP4C (protein phosphatase 4 catalytic subunit)
- SNRPA (small nuclear ribonucleoprotein polypeptide A)
- ROMO1 (reactive oxygen species modulator 1)
- GALE (UDP-galactose-4-epimerase)
- TPM2 (tropomyosin 2)
- ALOX12B (arachidonate 12-lipoxygenase, 12R type)
- GSDMD (gasdermin D)
- EDF1 (endothelial differentiation related factor 1)
- TIMM17B (translocase of inner mitochondrial membrane 17B)
- RPL37A (ribosomal protein L37a)
- MCM4 (minichromosome maintenance complex component 4)
- SSNA1 (SS nuclear autoantigen 1)
- CCNI (cyclin I)
- PQBP1 (polyglutamine binding protein 1)
- CD151 (CD151 molecule (Raph blood group))
- BCL7C (BAF chromatin remodeling complex subunit BCL7C)
- SUN2 (Sad1 and UNC84 domain containing 2)
- POLR2E (RNA polymerase II, I and III subunit E)
- BOP1 (BOP1 ribosomal biogenesis factor)
- BLVRB (biliverdin reductase B)
- ARHGEF25 (Rho guanine nucleotide exchange factor 25)
- NDUFA9 (NADH:ubiquinone oxidoreductase subunit A9)
- TMEM9 (transmembrane protein 9)
- EIF6 (eukaryotic translation initiation factor 6)
- C1QL1 (complement C1q like 1)
- ABHD14A-ACY1 (ABHD14A-ACY1 readthrough)
- C1orf198 (chromosome 1 open reading frame 198)
- FADS2 (fatty acid desaturase 2)
- TRAP1 (TNF receptor associated protein 1)
- TRMT112 (tRNA methyltransferase activator subunit 11-2)
- RNASEH1 (ribonuclease H1)
- ARPC1B (actin related protein 2/3 complex subunit 1B)
- DDX39B (DExD-box helicase 39B)
- TMEM109 (transmembrane protein 109)
- DNASE1 (deoxyribonuclease 1)
- SELENOM (selenoprotein M)
- ATP6V1F (ATPase H+ transporting V1 subunit F)
- PIGT (phosphatidylinositol glycan anchor biosynthesis class T)
- FUS (FUS DNA/RNA binding protein)
- TUFM (Tu translation elongation factor, mitochondrial)
- TMEM223 (transmembrane protein 223)
- NDUFA3 (NADH:ubiquinone oxidoreductase subunit A3)
- HYAL2 (hyaluronidase 2)
- AXL (AXL receptor tyrosine kinase)
- MICOS13 (mitochondrial contact site and cristae organizing system subunit 13)
- MAPKAPK2 (MAPK activated protein kinase 2)
- SSR4 (signal sequence receptor subunit 4)

Decreased expression (173):
TIAL1, RPS12, SRSF9, RPS4X, DGUOK, SDHAF3, SMYD2, HDDC2, COA4, EIF5B, SLC71A2, ATP6V1H, PALLD, PCLAF, MAGEA3, SCHIP1, SRSF3, TSR3, RSL24D1, TAOK1, SUDS3, RIPK2, UBE2D3, CNN3, SUGT1,
NFKBIA, HSPA1B, ZKSCAN5, USP21, OLA1, RPS23, IER5, RPS20, ATG10, MAGEA12, RPL12, CTNND1, ATP5PF, IPO7, FAF2, PRDM2, VEZF1, SS18L2, CGRRF1, HMGB3, ZFYVE27, GNAS, WSB2, EXTL2, UBE2E3,
NAE1, RPS27A, RPS3A, MSH6, BIRC6, NBDY, HYAL3, YWHAG, RPS8, LTAP1, ZPR1, TRIM37, SLC2A11, CMAS, RPL27A, CANX, NABP1, UBE2Q2, ACTN1, XPO5, NPR2, EIF3I, ZXDB, AEBP2, CHCHD2,
NMRK1, UQCRQ, DPEP2, REEP3, LCK, CENPK, ARMC1, NPC2, RPL30, UNG, GMPR2, CALM2, MTHFD2, PRAME, SELENOH, EARS2, MAP3K9, DDX5, RBM28, TUBB6, HIBADH, COMMD6, PRIM1, CLCN3, ZRANB2,
TRMT5, ETS1, GALNT10, MRS2, CAP1, COA1, RAB8B, RPS17, TMPRSS4, MTAP, OSER1, DYNLL1, DCUN1D4, SRP9, UBE2F, COX6C, RNPS1, STMN1, OGFRL1, ARHGAP29, NAP1L1, SSBP1, BEST1, RPL6, RPL5,
CENPV, RPS16, FBXO42, HACD2, POTEF, NBEAL1, TMEM70, SHISA9, ARHGEF19, WDR59, MYCBP2, TPT1, PGK1, HAUS1, NMT2, FAM117A, TOR2A, TOMM6, RPL23A, PPP1CC, GID8, KMT2E, VPS4B, RAB5IF, TCAIM,
ANKRD11, AOPEP, COX14, TFG, MAPK1IP1L, EZH1, CCN2, SPG21, PEBP1, TOMM7, PRIM2, ELOVL5, DMAC2L, TMED4, HMGA2, PNPLA4, CSTF1, POLR1B, HEATR3, MDM4, CLSTN1, SRSF2, RPL9
